CPC006 HA1E 6H-ku 0060648 trihydrochloride-10.0
Homo sapiens, Enrichr library LINCS L1000 Chem Pert

Set type: genes differentially expressed after treatment with a drug or compound
Resource: https://clue.io/

Up-regulated or higher (173):
ABI2, ABI3BP, ADAR, AFF1, AHCYL2, AKR1C2, ALG12, ALMS1, ALOX5AP, ANAPC5, ANKRD26, AP2S1, APBA1, APBB2, APOA1, APOE, APOF, APRT, AQP4, ARHGAP33, ARHGAP35, ARHGAP6, ARID1A, ARL8B, ASAP3,
ATXN2L, BCL7C, BIRC2, BLTP1, BMP2, C2CD2L, C6orf47, C6orf62, CA4, CACNA1D, CACNB2, CALD1, CAPG, CAPN10, CCDC91, CCND2, CCT6A, CD53, CFH, CHRDL1, CLCA2, CLEC4A, COL1A1, COPS7B, COPS8,
CPNE6, CPOX, CRISP1, CTSB, CTTN, CUL5, CXCL11, DAPK1, DDX52, DHRS12, DHX9, DMTN, DNPEP, DYRK2, EI24, EN1, ENDOU, ENPP1, ERG28, FAM182B, FERMT2, GABRB2, GAPDH, GCLC, GFAP,
GNAI2, GNAI3, GTF2H3, H2AC11, HDAC6, HIC2, HIGD1B, HIGD2A, IFNGR1, IGFBP1, IGFBP6, IL22RA1, INO80B, ITCH, ITGA8, ITGB4, ITIH3, ITPR3, JUN, KCNMA1, KCNQ2, KIF15, KIF3B, LAP3, LETM1,
MAP2K2, MAPRE3, MEAK7, MEIS3P1, MRM1, MT1G, MTMR7, NBR1, NCAPD2, NCR3, NEU2, NFIB, NOTCH1, NOX4, NPAS1, NPHP4, NPHS1, NPM1, NR0B1, NR0B2, NR4A3, NRF1, NRSN2, NRTN, NRXN2,
NRXN3, ODR4, OGFRL1, OXSR1, P4HA2, PLPBP, PNP, PPFIBP2, PPIA, PRDM16, PRDX3, PRKCQ, PRMT1, PRPF4, PSG1, RAB3GAP2, RAD50, RASA1, RETREG2, RRN3, SHTN1, SIGLEC8, SKP1, SLC17A7, SMC1A,
SPICE1, SYNRG, TAF1A, TAOK2, TBC1D1, TCF12, TMEM97, TP53AIP1, UBE2C, UCP3, VWA7, WASHC3, WWC2, XK, ZKSCAN4, ZKSCAN5, ZNF329, ZSCAN5A, ZSWIM8, ZWILCH, ZWINT, ZXDB, ZXDC

Down-regulated or lower (97):
ACHE, ACTA2, ACTR5, ADCY2, AHNAK, AHSA1, AIMP2, AKR1C1, ALDOA, ANXA11, AP1M2, AP3D1, APBB2, ARF1, ARHGAP25, ATP2B2, ATXN1, B3GALT1, BAHCC1, BCR, BGN, BPHL, BRAP, C10orf88, CA14,
CALML5, CAMSAP1, CANT1, CASP3, CCNF, CD28, CDC42EP2, CDK5RAP3, CHD3, CHRNA5, CISD1, CLDN7, CNDP2, CROCC, CYLD, CYP1A1, DDIT4, DDX3X, DMAC2L, DNPH1, DPY19L2P2, DRAM1, DTX3, EIF2B1, EIF4A1,
ELOC, FGA, GAA, GAPDH, GATA3, GET1, GFER, GGA1, GNG11, GNPDA1, GORASP2, HAMP, HEBP1, HLA-DMA, HLF, HLTF, HRC, HROB, IGF2R, JMJD6, KLHL21, KNOP1, LINC01565, LPGAT1, LYRM1,
MAPKAPK2, NOC2L, NUSAP1, OGT, PCM1, PLA2G15, PPP2R3C, PRR15L, PSMD9, RECK, RFX5, RPA3, RPAP1, RPN1, SH3BP5, SPINK2, TIAM1, TNF, TOMM70, USP14, ZNF10, ZNF318
